Set: Ixazomib_SW 900
Species: Homo sapiens
Database: Harmonizome dataset Tahoe Therapeutics Tahoe 100M Perturbation Atlas
Description: Ixazomib perturbation in SW 900 cell line (Tahoe Therapeutics)
Set type: drug perturbation
Association: gene-drug perturbation associations by differential expression of gene following drug perturbation
Measurement: gene expression by RNA-seq

Increased expression (100):
- HMGA2 (high mobility group AT-hook 2)
- FN1 (fibronectin 1)
- NRG1 (neuregulin 1)
- PTGS2 (prostaglandin-endoperoxide synthase 2)
- CXCL8 (C-X-C motif chemokine ligand 8)
- HSP90B1 (heat shock protein 90 beta family member 1)
- HSPA5 (heat shock protein family A (Hsp70) member 5)
- ASPH (aspartate beta-hydroxylase)
- EXT1 (exostosin glycosyltransferase 1)
- KCNMA1 (potassium calcium-activated channel subfamily M alpha 1)
- FNDC3B (fibronectin type III domain containing 3B)
- TMSB10 (thymosin beta 10)
- TRIO (trio Rho guanine nucleotide exchange factor)
- ABL2 (ABL proto-oncogene 2, non-receptor tyrosine kinase)
- UBC (ubiquitin C)
- EFNA5 (ephrin A5)
- P4HB (prolyl 4-hydroxylase subunit beta)
- GRB10 (growth factor receptor bound protein 10)
- IFI27 (interferon alpha inducible protein 27)
- GBE1 (1,4-alpha-glucan branching enzyme 1)
- VIM (vimentin)
- ZSWIM6 (zinc finger SWIM-type containing 6)
- RASAL2 (RAS protein activator like 2)
- RAI14 (retinoic acid induced 14)
- DCBLD2 (discoidin, CUB and LCCL domain containing 2)
- HSP90AB1 (heat shock protein 90 alpha family class B member 1)
- PHLDA1 (pleckstrin homology like domain family A member 1)
- SLC5A3 (solute carrier family 5 member 3)
- LIMCH1 (LIM and calponin homology domains 1)
- PLOD2 (procollagen-lysine,2-oxoglutarate 5-dioxygenase 2)
- ATP2B1 (ATPase plasma membrane Ca2+ transporting 1)
- LOXL2 (lysyl oxidase like 2)
- TMSB4X (thymosin beta 4 X-linked)
- HIPK2 (homeodomain interacting protein kinase 2)
- FTH1 (ferritin heavy chain 1)
- STC2 (stanniocalcin 2)
- S100A10 (S100 calcium binding protein A10)
- GLIS3 (GLIS family zinc finger 3)
- CANX (calnexin)
- ITGA3 (integrin subunit alpha 3)
- PITPNC1 (phosphatidylinositol transfer protein cytoplasmic 1)
- RABGEF1 (RAB guanine nucleotide exchange factor 1)
- MYOF (myoferlin)
- PPP1R15A (protein phosphatase 1 regulatory subunit 15A)
- PTMA (prothymosin alpha)
- IFI44L (interferon induced protein 44 like)
- MCL1 (MCL1 apoptosis regulator, BCL2 family member)
- RNF213 (ring finger protein 213)
- AKAP12 (A-kinase anchoring protein 12)
- ARIH1 (ariadne RBR E3 ubiquitin protein ligase 1)
- FOS (Fos proto-oncogene, AP-1 transcription factor subunit)
- TXNIP (thioredoxin interacting protein)
- AHNAK (AHNAK nucleoprotein)
- HILPDA (hypoxia inducible lipid droplet associated)
- HIVEP2 (HIVEP zinc finger 2)
- AGPAT4 (1-acylglycerol-3-phosphate O-acyltransferase 4)
- MRPS6 (mitochondrial ribosomal protein S6)
- CALR (calreticulin)
- S100A6 (S100 calcium binding protein A6)
- CDH11 (cadherin 11)
- PLIN2 (perilipin 2)
- SLC2A3 (solute carrier family 2 member 3)
- FLNA (filamin A)
- IFI6 (interferon alpha inducible protein 6)
- NFATC2 (nuclear factor of activated T cells 2)
- NT5E (5'-nucleotidase ecto)
- LMNA (lamin A/C)
- ANKRD28 (ankyrin repeat domain 28)
- LOX (lysyl oxidase)
- EIF2AK2 (eukaryotic translation initiation factor 2 alpha kinase 2)
- FOSB (FosB proto-oncogene, AP-1 transcription factor subunit)
- SFRP1 (secreted frizzled related protein 1)
- DUSP6 (dual specificity phosphatase 6)
- TM4SF1 (transmembrane 4 L six family member 1)
- EIF4A1 (eukaryotic translation initiation factor 4A1)
- DDX60 (DExD/H-box helicase 60)
- NDRG1 (N-myc downstream regulated 1)
- FAT1 (FAT atypical cadherin 1)
- EMP1 (epithelial membrane protein 1)
- PAG1 (phosphoprotein membrane anchor with glycosphingolipid microdomains 1)
- TNS3 (tensin 3)
- CLIP2 (CAP-Gly domain containing linker protein 2)
- ATP1B1 (ATPase Na+/K+ transporting subunit beta 1)
- OXR1 (oxidation resistance 1)
- KCNQ5 (potassium voltage-gated channel subfamily Q member 5)
- SAMD4A (sterile alpha motif domain containing 4A)
- IFI16 (interferon gamma inducible protein 16)
- ZFP36L1 (ZFP36 like 1 zinc finger CCCH-type)
- JUN (Jun proto-oncogene, AP-1 transcription factor subunit)
- IQGAP1 (IQ motif containing GTPase activating protein 1)
- MT2A (metallothionein 2A)
- SEMA4A (semaphorin 4A)
- GPATCH2L (G-patch domain containing 2 like)
- SFTPA2 (surfactant protein A2)
- PDIA4 (protein disulfide isomerase family A member 4)
- TBC1D8 (TBC1 domain family member 8)
- SEC31A (SEC31 homolog A, COPII component)
- IMMP2L (inner mitochondrial membrane peptidase subunit 2)
- SLC35F3 (solute carrier family 35 member F3)
- RFX2 (regulatory factor X2)

Decreased expression (100):
FTL, NAMPT, CENPF, HIF1A, RPS6, RPL11, PRRC2C, RPS12, RBM39, RPL37A, TOP2A, GPCPD1, RNF145, UQCRB, SQSTM1, RPS8, GAPDH, RPL9, MKI67, MIS18BP1, NPM1, ASPM, RPS2, LUC7L3, HNRNPH1,
NAP1L1, RPS3, RPL38, AHR, CALM2, NEK7, B4GALT5, RACK1, RPL35A, OGA, RPL12, KTN1, CPEB4, CYP1B1, BNIP3, PUM2, ADD3, RPL26, SMOX, PNISR, UGCG, MAP4K4, ETNK1, ACSL3, TENT2,
ANLN, UBR5, SMIM14, GOLT1B, MTDH, APOLD1, EPS8, UBXN4, FBXL5, FAM168B, KIF5B, RPL19, CKAP2, DUSP5, RPS23, FNBP1, HMGB3, RPS16, BOD1L1, FAF2, TNPO3, DHRS3, SPTBN1, TMEM39A, SREK1,
RAB8B, FOXP1, TAF1D, TXNRD1, ARID4A, RPS29, PPP2R5E, PCDH7, RO60, RPS27, RPL7, XPO1, SCLT1, CLTC, ZMYM2, RPL18, RPL31, KMT2E, SH3GLB1, PELO, NR4A2, RPL5, BTAF1, LCORL, BUB1
